# CPC005 HCC515 6H-triamcinolone acetonide-10.0

Organism: Homo sapiens
Source: Enrichr library LINCS L1000 Chem Pert
Set type: genes differentially expressed after treatment with a drug or compound
Resource: https://clue.io/

Up-regulated or higher (67):
- IFT81 (intraflagellar transport 81)
- ACO2 (aconitase 2)
- GJB3 (gap junction protein beta 3)
- MYO10 (myosin X)
- CYTH1 (cytohesin 1)
- LGI1 (leucine rich glioma inactivated 1)
- CCNC (cyclin C)
- NPHP4 (nephrocystin 4)
- ADRA1A (adrenoceptor alpha 1A)
- PMVK (phosphomevalonate kinase)
- HPCAL1 (hippocalcin like 1)
- ARID5B (AT-rich interaction domain 5B)
- IL16 (interleukin 16)
- ARHGAP33 (Rho GTPase activating protein 33)
- ZNF335 (zinc finger protein 335)
- INVS (inversin)
- HEMK1 (HemK methyltransferase 1, mitochondrial release factors N(5)-glutamine)
- RPS6KB1 (ribosomal protein S6 kinase B1)
- SHTN1 (shootin 1)
- KCNK15 (potassium two pore domain channel subfamily K member 15)
- APBA1 (amyloid beta precursor protein binding family A member 1)
- BCAP29 (B cell receptor associated protein 29)
- ARTN (artemin)
- EHD2 (EH domain containing 2)
- ZBTB35 (zinc finger and BTB domain containing 35)
- FGFR3 (fibroblast growth factor receptor 3)
- ATP8B2 (ATPase phospholipid transporting 8B2)
- HS3ST3A1 (heparan sulfate-glucosamine 3-sulfotransferase 3A1)
- EDA (ectodysplasin A)
- PGAM1 (phosphoglycerate mutase 1)
- KERA (keratocan)
- HBB (hemoglobin subunit beta)
- LAP3 (leucine aminopeptidase 3)
- ARIH1 (ariadne RBR E3 ubiquitin protein ligase 1)
- CYP1A2 (cytochrome P450 family 1 subfamily A member 2)
- CCNB2 (cyclin B2)
- DMWD (DM1 locus, WD repeat containing)
- PRCP (prolylcarboxypeptidase)
- ARFIP1 (ARF interacting protein 1)
- APOBEC3A (apolipoprotein B mRNA editing enzyme catalytic subunit 3A)
- TAF4 (TATA-box binding protein associated factor 4)
- ADA (adenosine deaminase)
- CACNG5 (calcium voltage-gated channel auxiliary subunit gamma 5)
- HADHA (hydroxyacyl-CoA dehydrogenase trifunctional multienzyme complex subunit alpha)
- EPOR (erythropoietin receptor)
- BCL6 (BCL6 transcription repressor)
- DCAF6 (DDB1 and CUL4 associated factor 6)
- BTBD2 (BTB domain containing 2)
- OR10J1 (olfactory receptor family 10 subfamily J member 1)
- PRDX1 (peroxiredoxin 1)
- RNF34 (ring finger protein 34)
- REEP4 (receptor accessory protein 4)
- B4GALT7 (beta-1,4-galactosyltransferase 7)
- HNRNPF (heterogeneous nuclear ribonucleoprotein F)
- FAH (fumarylacetoacetate hydrolase)
- NHLRC2 (NHL repeat containing 2)
- APOBEC3B (apolipoprotein B mRNA editing enzyme catalytic subunit 3B)
- ZNF862 (zinc finger protein 862)
- CYP51A1 (cytochrome P450 family 51 subfamily A member 1)
- CCDC59 (coiled-coil domain containing 59)
- ERG (ETS transcription factor ERG)
- CLCNKB (chloride voltage-gated channel Kb)
- BCAT2 (branched chain amino acid transaminase 2)
- RAP2A (RAP2A, member of RAS oncogene family)
- TRIM13 (tripartite motif containing 13)
- ADRA2B (adrenoceptor alpha 2B)
- C11orf71 (chromosome 11 open reading frame 71)

Down-regulated or lower (47):
ABCA5, ABCA6, ADK, AGPAT4, ANKMY1, APOC1, AQP8, ARAP2, ARID1A, ASIC2, ASMT, ATP2C1, CALU, CALY, CAPG, CAPRIN1, CARMIL1, CASP10, CCDC33, CCDC40, CD33, CDHR1, CDKN2D, CEP85, CHD3,
CLDN7, COL10A1, CRYZ, CSGALNACT2, CTTN, DOP1A, DSP, ELK4, ERLIN1, F7, FBXO9, FDFT1, HAX1, HBB, INPP1, KAT6A, LRRC14, PIN1, PPIL2, RAC2, TCERG1, TFAP2A
